# norcyclobenzaprine-2469

Organism: Homo sapiens
Source: Enrichr library Old CMAP
Set type: genes differentially expressed after treatment with a drug or compound
Resource: http://www.broadinstitute.org/cmap/

Up-regulated or higher (100):
MPDZ, FBXO22, INO80B, CRMP1, EFNA5, EPS8L1, HOXA11, LRRC75B, ZNF185, COL9A3, CD8B, RYR1, CCR5, PHLDB1, PLSCR3, TTC38, NDUFA2, IL27RA, RAC3, CPN2, FOXD2, SLC12A5, PPIL2, NPTX1, P2RY13,
ROBO4, RPL35A, PQBP1, GNRH1, MVD, SLC10A3, GJA4, HPGD, SEMA4G, CYP2C9, GAS2L1, EFR3B, PDE8B, FADS3, ELF3, TRAF4, HPGDS, SLC22A5, ABTB2, DNAJC4, RIMS2, CLEC4E, DMC1, XPNPEP1, VPS45,
TFPI, FBXL2, HTR3A, EFEMP2, LZTS3, PRB1, CRABP2, RASGRP2, ZMIZ2, TRGV5, KPLCE, PLA2G6, MPZL1, MYCN, CCN3, CDC42BPA, MED25, CDH6, SBNO2, CLDN7, CEP41, KLHL35, HPR, CAV2, CLMN,
SLC12A8, RPL13P5, IGLV1-44, MEF2C, EHD3, ZNF34, APOC4, TXNRD2, BTD, PIWIL1, VENTX, SSH3, PRAMEF11, CEP250, RUNX1, CA9, SPAG8, PSG4, TMEM8B, CAMK4, TMOD1, PPP1R15A, ELOA2, LTBP2, RTEL1

Down-regulated or lower (100):
- ABCC6 (ATP binding cassette subfamily C member 6)
- ACP6 (acid phosphatase 6, lysophosphatidic)
- ADAM15 (ADAM metallopeptidase domain 15)
- ADAM23 (ADAM metallopeptidase domain 23)
- AGPAT4 (1-acylglycerol-3-phosphate O-acyltransferase 4)
- ALDH2 (aldehyde dehydrogenase 2 family member)
- ANKRD36 (ankyrin repeat domain 36)
- ANXA2P2 (annexin A2 pseudogene 2)
- APBB1IP (amyloid beta precursor protein binding family B member 1 interacting protein)
- APOBEC3C (apolipoprotein B mRNA editing enzyme catalytic subunit 3C)
- ARRB1 (arrestin beta 1)
- ART1 (ADP-ribosyltransferase 1)
- ATP6V0E2 (ATPase H+ transporting V0 subunit e2)
- BNC2 (basonuclin zinc finger protein 2)
- CCL2 (C-C motif chemokine ligand 2)
- CDC37L1 (cell division cycle 37 like 1, HSP90 cochaperone)
- CEP295 (centrosomal protein 295)
- CFP (complement factor properdin)
- CHM (CHM Rab escort protein)
- CNNM1 (cyclin and CBS domain divalent metal cation transport mediator 1)
- CNNM3 (cyclin and CBS domain divalent metal cation transport mediator 3)
- CRISPLD2 (cysteine rich secretory protein LCCL domain containing 2)
- CRY2 (cryptochrome circadian regulator 2)
- CSGALNACT1 (chondroitin sulfate N-acetylgalactosaminyltransferase 1)
- DNAL4 (dynein axonemal light chain 4)
- DNM3 (dynamin 3)
- DOLK (dolichol kinase)
- DSE (dermatan sulfate epimerase)
- DSPP (dentin sialophosphoprotein)
- DYNC2H1 (dynein cytoplasmic 2 heavy chain 1)
- EXOC5 (exocyst complex component 5)
- FAM204A (family with sequence similarity 204 member A)
- FBXO31 (F-box protein 31)
- FEM1C (fem-1 homolog C)
- G0S2 (G0/G1 switch 2)
- GALE (UDP-galactose-4-epimerase)
- GNG11 (G protein subunit gamma 11)
- GRWD1 (glutamate rich WD repeat containing 1)
- GTF2I (general transcription factor IIi)
- H2BC10 (H2B clustered histone 10)
- HIVEP3 (HIVEP zinc finger 3)
- HYAL2 (hyaluronidase 2)
- ICAM5 (intercellular adhesion molecule 5)
- INCENP (inner centromere protein)
- INF2 (inverted formin 2)
- INO80D (INO80 complex subunit D)
- KIAA0319L (KIAA0319 like)
- KIF18A (kinesin family member 18A)
- KLHL28 (kelch like family member 28)
- LMTK1 (lemur tail kinase 1)
- LOC729806
- LRP5 (LDL receptor related protein 5)
- MAFB (MAF bZIP transcription factor B)
- MAP3K1 (mitogen-activated protein kinase kinase kinase 1)
- MBIP (MAP3K12 binding inhibitory protein 1)
- MCOLN1 (mucolipin TRP cation channel 1)
- MDM4 (MDM4 regulator of p53)
- MRAS (muscle RAS oncogene homolog)
- NCALD (neurocalcin delta)
- NCKAP1L (NCK associated protein 1 like)
- NPM3 (nucleophosmin/nucleoplasmin 3)
- NR1H3 (nuclear receptor subfamily 1 group H member 3)
- NT5E (5'-nucleotidase ecto)
- NUDT2 (nudix hydrolase 2)
- OVGP1 (oviductal glycoprotein 1)
- PARP16 (poly(ADP-ribose) polymerase family member 16)
- PLEKHO1 (pleckstrin homology domain containing O1)
- POLL (DNA polymerase lambda)
- POM121L2 (POM121 transmembrane nucleoporin like 2)
- PRR7 (proline rich 7, synaptic)
- PRSS53 (serine protease 53)
- PWAR5 (Prader Willi/Angelman region RNA 5)
- QTRT1 (queuine tRNA-ribosyltransferase catalytic subunit 1)
- RAP1GAP2 (RAP1 GTPase activating protein 2)
- RHBDF2 (rhomboid 5 homolog 2)
- RPA4 (replication protein A4)
- RRS1 (regulator of ribosome synthesis 1)
- SALL2 (spalt like transcription factor 2)
- SCAMP5 (secretory carrier membrane protein 5)
- SCG5 (secretogranin V)
- SENP7 (SUMO specific peptidase 7)
- SGTA (small glutamine rich tetratricopeptide repeat co-chaperone alpha)
- SLC22A14 (solute carrier family 22 member 14)
- SLC7A2 (solute carrier family 7 member 2)
- SLC8B1 (solute carrier family 8 member B1)
- SLC9A1 (solute carrier family 9 member A1)
- TAF15 (TATA-box binding protein associated factor 15)
- TEDC2 (tubulin epsilon and delta complex 2)
- TGFBR2 (transforming growth factor beta receptor 2)
- TNFSF4 (TNF superfamily member 4)
- TRIM36 (tripartite motif containing 36)
- TRPS1 (transcriptional repressor GATA binding 1)
- TTPAL (alpha tocopherol transfer protein like)
- TUBA3C (tubulin alpha 3c)
- URB2 (URB2 ribosome biogenesis homolog)
- VEGFB (vascular endothelial growth factor B)
- YY2 (YY2 transcription factor)
- ZFAND3 (zinc finger AN1-type containing 3)
- ZNF506 (zinc finger protein 506)
- ZNF862 (zinc finger protein 862)
